Ifosfamide-143 mg/kg in Saline-Rat-Liver-0.25d
Rattus norvegicus, Enrichr library DrugMatrix

Set type: genes differentially expressed in rat or human cells and tissues after a compound
Resource: https://ntp.niehs.nih.gov/drugmatrix/

Up-regulated or higher (292):
Abca8a, Abcc6, Abraxas2, Acaa1b, Acadl, Acadm, Acads, Acadvl, Acly, Acox1, Acsl4, Auh, Agpat2, Agt, Ahcy, Ak2, Akap4, Alas2, Aldh3a2, Aox1, Apoa1, Apoe, Arcn1, Arg1, Asgr1,
Asic3, Aspg, Tat, Atp1b1, Atp5f1a, Atp5f1c, Atp5mc1, Atp5po, Atp6ap2, Atp6v1h, Azgp1, Bkgd, Bloc1s2, Bnip3l, Bola1, C13h1orf115, C17h6orf62-ps1, C1qa, C1qc, C8b, Cbs, Ccdc47, Cd74, Cdh17, Cdo1,
Cdv3l1, Cert1, Ces1c, Ces1e, Cfi, Chdh, Chpt1, Cideb, Clpp, Clpx, Cltc, Cmbl, Cnppd1, Col18a1, Cops9, Cox5a, Cox7a2l, Cox7b, Cpb2, Cpeb4, Cpn1, Cpt1a, Ctsl, Cxcl1, Cxhxorf38,
Cyb5a, Cyp2c11, Cyp2c6, Cyp3a18, Cyp3a23-3a1, Cyp4f6, Cyp7a1, Dcxr, Ddx1, Decr1, Dgat2, Dhrs1, Dnajc3, Uox, Dohh, Dph3, Dpp4, Eci3, Ehhadh, Eif2s1, Eif2s2, Eif4g2, Eif5, Emc3, Ephx2,
Fcgrt, Fetub, Fgb, Fh, Fth1, Fuca1, Furin, G0s2, G6pc1, Gabarap, Gc, Gclc, Gdf15, Gls2, Gnmt, Grhpr, Grpel1, Gsta3, Gys2, Hacl1, Hadhb, Hexa, Hmox1, Hp, Hprt1,
Hspa5, Hspa8, Htra1, Immt, Inmt, Inpp5d, Insig2, Itih3, Itih4, Itpa, Kdelr2, Khk, Klc4, Kmt2b, Lamp1, Lamtor2, Lamtor4, Lcat, Ldha, Ldhal1, Lipc, Lrpprc, Lypla1, Macrod1, Marchf6,
Mat1a, Mat2b, Mcee, Mcrip2, Me1, Mfn1, Mfsd2a, Mif, Mrnip, Mrpl15, Mrpl17, Mrps35, Ndufa5, Ndufb7, Ndufb8, Ndufs2, Ndufv2, Nherf1, Nop53, Nr1h3, Nrbp2, Nubp1, Nudt4, Nupr1, Odc1,
Osbpl9, Pah, Pbld1, Pccb, Pck1, Pebp1, Pecr, Pfkfb1, Pgam1, Pgk1, Pgm1, Pitpnb, Plbd2, Plg, Pnrc1, Pon1, Pon2, Ppa1, Ppcs, Ppif, Ppm1a, Ppp1ca, Ppp1cc, Ppp1r3c, Prdx1,
Prkd3, Proc, Prodh1, Prodh2, Prph, Psmb3, Psmc1, Psmd2, Psmd3, Psme4, Ptgr2, Pttg1ip, Puf60, Pxmp4, Pyroxd2, Qprt, Rab17, Rad23b, Rdh10, Rdh16, Rnf103, Rps10, Rps15, Rps17, Rps3a,
Rps6, Rpsa, Rraga, RT1-Da, Sar1b, Scp2, Sdc2, Selenbp1, Selenow, Sephs2, Serp1, Serpina10, Serpina11, Serpina3m, Serpina3n, Slc22a1, Slc22a7, Slc25a20, Slc25a25, Slc25a3, Slc34a2, Slc37a4, Slc7a9, Slco2b1, Smad5,
Sod1, Spp2, Srsf5, Stard10, Stat2, Stat3, Sult1a1, Sult1e1, Sult2a1, Sumo3, Timm13, Timm8a1, Tm9sf2, Tmed10, Tmed7, Tmem126a, Tmem14c, Tmem150a, Tmem256, Tmpo, Tmt1a, Tmub1, Tnfrsf1a, Tor1a, Tp53i13,
Tprg1l, Trir, Tspan31, Tst, Ube2g2, UGT1A6, Ugt2b15, Ung, Uqcc2, Uqcrc2, Urah, Uso1, Vtn, Xylb, Ythdf3, Ywhag, Zfp36l1

Down-regulated or lower (308):
Psmd6, Macroh2a1, Gars1, Desi2, Mrps5, Psmb10, Agxt2, Gucy1b2, Lias, Hibadh, Perp, Ftcd, Ncl-ps1, Rpl23, Coa5, Avpr1a, Cpq, Tyrobp, Emc10, Gck, Pklr, Retsat, Hadh, Ctsc, Fkbp1a,
S100a16, Cib1, Egfr, Abcb11, Cyp51, Mgst1, Ethe1, Klkb1, LOC498277, Snx5, Gamt, Pnp, Pigr, Cpne3, Tsen34, RGD1565157, C9, Gda, Cd63, Ran, Rps20, C4bpb, Bcap31, LOC100910973, Rida,
Anapc5, Cyp1a2, Rnf10, Rps19, Plpp3, Sdhb, Havcr1, Cnn3, Pdcd6ip, Rnase4, Nipsnap1, Mrpl16, P4hb, Nudt21, Apcs, Slc38a3, Ankrd46, Chmp5, Erlin1, Myh9, RGD1309362, Pemt, Phb2, Ddx54, Aasdhppt,
Fahd2a, Rps8, Plac8, Enpep, Eif4e2, Maf, Rnls, Pgap6, Echdc2, Slpi, Rcbtb2, Wbp2, Numb, Fdft1, Pdia5, Mrps16, Nme2, Banf1, Bri3, Slc27a2, Yme1l1, Ccdc80, Hrg, RGD1564906, Ang,
HSD3B, Tpt1, Ltap1, Srd5a1, Emc2, Sparc, Yipf1, Sert1, Ndfip1, Txn1, Adh1c, Otc, Mrfap1, Snrnp27, Eef1b2, Dnpep, Pkig, Stac3, Pgrmc1, Selenop, Onecut1, Ugp2, Reep6, LOC120102456, Acaa2,
Sub1, Mgat4b, Alb, Lyve1, Nit2, Slc25a30, Cdh1, Tbca, Nlgn2, Washc3, Wbp1l, Enpp2, Cdip1, Comt, Ei24, Stmn1, Taldo1, Cyp2a2, Oas1k, SULT1C1, Sc5d, Apoa2, Atp5pb, Adtrp, Serpind1,
Psma4, Ppm1f, Glul, Acsl1, Ca3, Cox14, Ccz1, Cyp2c22, Cul3, Fndc3a, Crot, Rpl10, Psme2, Nedd8, Rarres2, Shfl, Npm1, Dhtkd1, Bud31, Slc10a1, Tob2, Txnip, Glod5, Ca5a, Usp18,
Psma6, Rbbp7, Anp32a, Hmgcs1, Fads2, Idi1, Nsdhl, Pabir1, Rpl10a, Kynu, Gbe1, Churc1, Rhoa, Hmgn1, Ccl6, Esd, Alad, Mxd4, Tram1, Snx3, C4bpa, Upb1, Ddx24, C1s, Mpc1,
Fabp7, Pacc1, Qki, Rnaset2, Lsr, Sypl1, Med4, Cisd1, Socs2, Sec11a, Tceal9, Psme1, Dctpp1, Galnt11, Adh4, Carhsp1, Sdf2l1, Tmem176a, Cyp2e1, Nrep, Nr1h4, Cavin3, Gstm1, Tacr1, Ywhah,
Acyp1, Gk, Tubb4b, Slc6a13, Myadm, Pfdn1, Bckdhb, Acox2, Ppp2r1b, Vkorc1, Akr1c14, Dpys, Atp5mc3, Cmc1, Baat, Pdia3, Pmvk, Adi1, Cxxc5, Ddx6, Klf9, Ccs, Dmgdh, Cdc50a, Papolb,
Hsbp1, Tcea3, Golga7, Tsku, Xirp1, Apoc1, Micos10, Maob, Cth, Naxd, Dram2, Ube2l6, Mgmt, Mtarc2, Fbxo9, RGD1565889, Hao2, Cdc42, Cd14, Dynll1, Fasn, Gckr, Pdlim1, Irf7, Ibsp,
Ndufb5, C18h18orf32, Ndufb11, Wfdc2, Serpina3c, Fcna, Use1, Ugdh, Ammecr1l, Mrps7, Fcf1, Glod4, Mrpl43, Cops4, Eif3g, Srrm2, Ptgr1, Gsta2, Fads1, Rbp1, Rnf130, Rbis, Apoa5, Fabp1, Suclg1,
Hsd17b6, Msmo1, Gstt3, Cebpa, Hbs1l, Hsd17b2, Tnfrsf9, Bzw1
